Set: Genes Up-Regulated By 3.2 Mg/Kg PDE10A Inhibitor In Striatum Of HdhQ175 Mice GSE89505
Species: Mus musculus
Database: Enrichr library HDSigDB Mouse 2021
Study: GSE89505
Set type: gene signatures collected for Huntington's disease research
Resource: https://www.hdinhd.org/

Genes (192):
Ccdc198, Gmppb, Bhlhe40, Plk3, Slc34a3, Il1b, Afm, Bhlhe41, Nfkbid, Btnl9, Scnn1a, Ackr4, Rel, Sik1, Tcf23, Ptprcap, Slc9a3, Csrnp1, Crem, Rgs2, Acmsd, Stk40, Lrrc10b, Spata2l, Ankrd22,
Ccr3, Sctr, Fos, Asb10, Sucnr1, Kcnk18, Dnajb5, Rnd3, Hbegf, Shisa3, Klhl40, Nr4a1, Kdm7a, Arc, Mgarp, Tiparp, Nkx2-3, Gpx2, Scimp, Ptges3l, Cxadr, Cybb, Dusp2, Mxd3, H3c15,
Gadd45b, Tslp, Nptx2, Clec9a, Plin1, Egr4, Hic1, Btg2, Pdp1, Pate2, Atf3, Adam2, Pde6c, Egr1, Art1, Kdm6b, Coq10b, Areg, Hspa14, Lyzl4, Prnd, Fndc9, Hmgcr, Irs2, Dusp6,
Vgf, Ascl2, Spty2d1, Tlr8, Liph, Mnt, Cyp26a1, Sstr2, Egr3, Frmd6, Arid3b, Gpr19, Mest, Phlda1, Amigo3, Magix, Capstert, Dusp5, Gpr3, A3galt2, Blk, Lgals2, Hsf5, Klf10, Inhba,
Rnase6, Ccdc188, Sertad1, Lipg, Nmrk2, Adrb1, Ccnd2, Midn, Rara, Bcl3, Nrn1l, Cdkn1a, Ccl3, Fscn2, Ptgs2, Muc1, Cldn15, Egr2, Fosl2, Nts, Ciart, Arl5b, Nxph4, Slc25a25, Calhm3,
Ovca2, Trib1, Maff, Dusp14, Satl1, Rab44, Usp44, Nr4a3, Cish, Kcnk7, Cd200r3, Per1, Junb, Arl13a, Prop1, Zdbf2, Per2, Wnt8b, Fosb, Dusp4, Saxo1, Plaat5, Avil, Alx3, Nab2,
Lalba, Pcsk1, Gjb5, Cenpi, Odf1, Pvr, Homer1, Plk2, Epha2, Cebpe, Asb14, Fst, Sertad3, Trim40, Impg1, Krt75, Rcvrn, Glp2r, Vwa7, Cbx8, Dusp1, Tnfrsf10b, Anxa10, Depp1, Npb,
Dao, Nr4a2, Tpbg, Tex22, Klf14, Cep295nl, Stx11, Reg4, Gprc5a, Mir155hg, Slc7a8, Ifitm5, Cdc25c, Frat2, Umodl1, Pkhd1, Hoxa6
